Organism: Rattus norvegicus
Source: Enrichr library TG GATES 2020
Set type: genes differentially expressed in rat or human cells and tissues after a compound
Resource: https://toxico.nibiohn.go.jp/english/

Genes (110):
Cct6a Otud1 Tekt2 Tspan33 Slc44a4 Egr1 Marcks Defb22 Pacs2 Xpnpep3 Alas1 Hes1 Prkci Akr1d1 Dck Os9 Trub1 Aldh1a1 Zswim1 Nceh1 Tmem248 Fndc3a Paqr7 Fgf1 U2af1l4
Sqle Gck Ezh1 Nedd9 Zeb2 Setd5 Prr5 Slc16a13 Hnrnpu Chn2 Spidr Serpinb9 Styxl1 Trpt1 Pptc7 Trib3 Upk1b Nts Gadl1 Tom1l2 Slc22a5 Ephx2 Pla2g2d Zfp618 Map3k7cl
Mest Chmp4c Nfkbiz Gls Lpp C16h10orf53 Synpo Rbm39 Dact2 Thbd Col5a2 Pira2 mt-Co1 Dcn Ech1 Ccdc28b Pex11a Stat3 Ablim3 Pklr Ptprs Qtman IFI211 Cyp4a3 Crppa
Rapgef4 Pabpn1 Crat Tspyl4 Ptpdc1 Nudt3 Cdkn1a CRXOS Acbd6 Tbkbp1 Elovl6 Clec16a Trim59 Clec9a Anxa1 Csnk1g3 Il7 Vav2 Taf4b Gcnt2 Rhbdf2 Zkscan1 Afg2b Zbtb1 Ccl26
H6pd Glt1d1 Agpat3 Ugt2b Upp1 Tnik Tmem98 Hoxb6 Klf10 Ggt5

Gene list: 9hr meloxicam
